AA-49-HG46_0.1uM
Homo sapiens, Harmonizome dataset NIBR DRUG-seq U2OS MoA Box Gene Expression Profiles

Dose=0.1uM (Novartis)

Set type: drug perturbation
Association: gene-drug perturbation associations by differential expression of gene following drug perturbation
Measurement: gene expression by RNA-seq

Increased expression (3):
BCO1 TZMP1 FOXP1

Decreased expression (1):
CPA4
